Organism: Homo sapiens
Source: Enrichr library RNAseq Automatic GEO Signatures Human
Set type: genes differentially expressed between conditions of a GEO RNA-seq study

Up-regulated or higher (250):
ABCG2, AC105339.1, AC241377.1, ACADL, ACVR1C, ADGRA2, ADIRF, ADRA2B, AGBL3, AKAP3, ALPK2, ANXA8L1, AP002381.2, APH1B, APOL3, ARL13A, ARMH2, ATP2C2, BAMBI, BBS2, BCAS2P2, BEND3P1, BMS1P7, C16orf54, C4B,
CAP2P1, CD55, CDH1, CDS1, CEACAM21, CENPCP1, CEP68, CFL1P1, CH17-472G23.2, CH17-472G23.4, CHPT1, CHRNB2, CLHC1, CLTRN, CNIH2, CNTN4, COL20A1, COL5A2, CORO7-PAM16, CSPG4P11, CTAGE8, CTD-2021A8.3, CTD-2576F9.1, CTD-3092A11.3, CTD-3105H18.14,
CYB5R2, CYGB, CYP2D8P, CYSLTR2, DCBLD1, DDX43, DHX40P1, DISC1, DNAI3, DNAJB13, DNAJC6, DND1, DOCK6, DPY19L1P1, DPY19L2P3, EBAG9P1, EFHC2, EML1, ENC1, ENPP2, ENPP7P1, ESAM, FAAH2, FAM218A, FGF11,
FGFR2, FHL1, FLT3LG, FNBP1P1, FTLP6, FXYD1, FXYD7, GALNT8, GALNT9, GBP7, GEN1, GLRXP3, GOLGA5P1, GRK6P1, GSTM1, GTF2IP12, GTF2IP13, GTSF1, HCG4B, HERC2P10, HES4, HLA-DPB1, HNRNPA3P2, HNRNPCP4, HOMER2,
IFITM1, IFT38, IRF6, KBTBD11, KLF11, KLRC4, L1CAM, LDHAP3, LIPC, LOXL4, LRRC37A, LRRFIP1P1, MAPK8IP1, MBOAT4, MCOLN2, MCOLN3, MDGA1, MKRN1, MKRN3, MLF1, MRPS18AP1, MTND1P23, MTND2P28, MX2, MXRA8,
MYRF, NAP1L1P1, NAP1L3, NBPF3, NCAPH, NDUFV2P1, NPIPA8, NRCAM, NRP1, NUAK1, OASL, OR2A20P, OR7E128P, OTOF, OXT, P2RX3, PARP4P2, PASK, PBLD, PDE8B, PEG10, PFN1P6, PFN1P8, PFN2, PIP5KL1,
PLCL2, PNMA3, PNMA8A, POTEH, PPFIBP2, PRKAR2A, PRKG2, PROX2, PRPH2, PSPH, PTTG2, RASGRP3, RASSF3, RFTN1P1, RGMB, RGN, RGPD3, RIMKLA, RP1-13D10.2, RP1-199J3.5, RP11-1070B7.1, RP11-1070B7.3, RP11-141C7.2, RP11-166B2.1, RP11-274B21.12,
RP11-274B21.4, RP11-289I10.2, RP11-290L7.5, RP11-291L22.9, RP11-353N4.5, RP11-364B6.2, RP11-403I13.4, RP11-50D9.1, RP11-511P7.4, RP11-583F2.1, RP11-632K20.7, RP11-673D15.9, RP11-680E19.1, RP11-730A19.5, RPL30P11, RPL7P42, RPL9, RPSA2, SAMSN1, SAXO5, SDHDP6, SEPTIN7P9, SERINC5, SGCE, SHANK1,
SLC18A2, SLC1A1, SLC22A17, SLC25A18, SLC25A24P1, SLC25A27, SLC26A5, SLC38A3, SLC44A5, SMC1B, SNED1, SNTG2, SOAT2, SPTBN1, ST8SIA1, SUCLA2P1, SUSD3, SYNM, TCEAL4, TFF2, TMEM178B, TMEM244, TNPO1P1, TOX4P1, TPM3P7,
TPRG1, TPST1, TRAV8-1, TRAV8-5, TRBV28, TTC12, TUBB2BP1, UBE2QL1, VCAM1, VSIG1, ZCCHC14, ZDHHC11, ZFP82, ZNF100, ZNF135, ZNF287, ZNF418, ZNF579, ZNF658, ZNF658B, ZNF66, ZNF667, ZNF737, ZNF793, ZNF826P

Down-regulated or lower (250):
AATF, ABC14-864958H18.2, ABCC4, AC004076.9, AC008268.2, AC090498.1, AC107982.4, ACOT4, ADAMTS1, ADGRA3, ADGRG3, AFDN, AKR1C3, AL589743.1, ALS2, ANKRD40, APP, ARHGAP24, ARL17A, ARRDC4, ASCL2, ASPM, ATP1B1, ATP8B4, AXDND1,
B3GALNT1, B4GALT6, BANK1, BEX1, BLNK, BMS1P15, BNIP3P1, BTK, C10orf105, C19orf73, C1DP1, C3AR1, C7orf57, CALML4, CAPN12, CATSPER1, CCNB3, CD180, CD300C, CD46, CD63, CD86, CDK14, CEACAMP3, CENPK,
CENPP, CENPW, CERS6, CFAP95, CHD1L, COL6A3, COLQ, CORO1C, CSTB, CTAGE4, CTB-52I2.4, CTD-2331H12.8, CTSH, CTSL, CYBB, CYP1A1, DLGAP5, DONSON, DPY19L2, DSCC1, DUSP6, EBF1, ECM2, EIF4A1P10, ELOVL6,
FAT4, FCGR2B, FDPSP3, FGL2, FST, GAPT, GCAT, GLB1L2, GNLY, GPR141, GUCY1B1, GUSBP5, GYPE, HAUS6P1, HAVCR2, HCG4P5, HCST, HDAC9, HEBP1, HLA-DRB3, HLA-DRB5, HLA-DRB7, HLA-H, HLA-K, HOXA1,
HSF2BP, HSF5, HSPA7, HSPA9P1, IGFBP7, IGHA2, IGHD, IGHG1, IGHG2, IGHG3, IGHM, IGKC, IGKV3-11, IGKV3-15, IGKV4-1, IGLC3, IGLV5-52, IGSF9, IL12RB2, IL18RAP, INPP5F, JAK2, KCNQ5, KIF13A, KIF26B,
KIF2C, KIR2DL1, KIR2DL2, KIR2DL4, KIR2DL5A, KIR2DL5B, KIR2DS1, KIR2DS2, KIR2DS5, KIR3DL2, KIR3DS1, KLRB1, KLRF1, KRT8P15, LGALS9B, LGALS9C, LL22NC03-80A10.6, LMNB1, LRRC43, MAP3K6, MCTP2, ME1, MEF2C, MLC1, MLKL,
MTND4P12, NAPSB, NBPF8, NCAM1, NEIL3, NLRC4, NMUR1, NPIPB15, NPM1P19, NRN1, NT5C3AP1, PARD3, PDSS1, PER3, PHGDH, PHKA1, PIGZ, PLCB1, PMS2P5, POLR1E, POLR3G, POMC, POU2AF1, PROK2, PRSS23,
QTGAL, RAB6C-AS1, RAB7B, RASL10B, RCC1, RCL1, RGS18, RHOBTB3, RHOC, RP11-313P13.4, RP11-343H5.4, RP11-392A14.9, RP11-475C16.1, RP11-632K20.2, RP11-673E1.3, RP11-756P10.3, RP11-815N9.2, RP13-512J5.1, RP3-354N19.3, RP3-468K18.6, RP4-765C7.2, RP5-1132H15.2, RP5-961K14.1, RPS14P8, RUBCNL,
RUMY2, SERPINE1, SH2D1B, SIRPB1, SKAP1, SLAMF8, SLC19A2, SLC1A7, SLC25A13, SLC2A9, SLC35D4, SLC36A1, SMIM3, SORD, STBD1, SYCE1, SYK, SYNGR1, TBCCD1, TDRD12, TEAD3, TFEC, TIMD4, TIMP1, TLR4,
TMEM117, TMEM220, TP53TG3D, TPM3P6, TRAV23DV6, TRAV3, TRBV12-5, TRBV14, TRBV25-1, TRBV6-4, TRBV6-8, TRBV7-6, TRBV7-9, TRDC, TRDV2, TTC41P, TTF2, TYROBP, VLDLR, WDHD1, XPOT, ZC3HAV1L, ZFP57, ZNF300, ZNF749

Gene set: Cd8 Wth Cd46 Deficiency GSE119918 1
Study: GSE119918
